Organism: Mus musculus
Source: Enrichr library RNAseq Automatic GEO Signatures Mouse
Set type: genes differentially expressed between conditions of a GEO RNA-seq study

Up-regulated or higher (249):
2610528J11Rik, Abat, Abcc3, Abcd3, Abcg2, Abhd4, Abhd6, Acaa1b, Acat3, Acbd4, Acox1, Acsf2, Acsl1, Actb, Actg1, Adam11, Adap2, Adh4, Adhfe1, Adora1, Agmat, Agpat2, Akr1c6, Alas1, Aldh1a7,
Aldh4a1, Aldoc, Anxa4, Anxa5, Apol7a, Apol7b, Apol9a, Apol9b, Aqp8, Arhgef16, Arhgef19, Arhgef9, Arpin, Bkgd, Btc, Ca2, Ca3, Cadm1, Cd1d1, Cd81, Ces1e, Ces1f, Ces1g, Ces2c, Ces2g,
Cldn1, Clstn3, Col5a3, Cox15, Crot, Cxcl1, Cyp2a22, Cyp2a5, Cyp2c23, Cyp2c50, Cyp2d40, Cyp3a59, Cyp4a12a, Cyp4a12b, Cyp4f14, D930048N14Rik, Dglucy, Dhx58, Dock3, Eci1, Eeig1, Eepd1, Egln3, Ehhadh, Entpd5,
Epm2a, Erc2, Ethe1, Fabp1, Fam131c, Fam149a, Fitm1, Fzd8, Gamt, Gas2, Ggt6, Ghr, Gm13880, Gm14326, Gm14403, Gm14418, Gnptab, Gpd1, Gpsm2, Gsta4, Gstk1, Gstm1, Gstm2, Gstm3, Gstm4,
Gstm6, Gstt1, Gstt3, Hadh, Hdhd3, Hes6, Hmgb3, Hnmt, Hoxb5, Hsd17b11, Hsd17b12, Hsd17b6, Hsd3b3, Idh1, Ifi27l2b, Inmt, Isoc2b, Klhdc7a, Krt8, Lasp1, Leap2, Lect2, Lgals3bp, Lonp2, Ly6d,
Ly75, Macrod1, Mid1, Mipep, Mmab, Mme, Mmp15, Mospd3, Mphosph6, Mpst, Mpv17l, Mras, Mreg, Mrnip, Mtap, Mtln, Mtnr1a, Mup-ps12, Mup17, Mup18, Mup21, Mup5, Mvk, Nat1, Nat8f2,
Nat8f5, Nectin1, Nek6, Nol3, Ntrk1, Nudt7, Nxpe2, Oasl1, Oat, Olfml1, Osbpl3, Otc, P2ry14, Pacsin2, Paqr7, Parp12, Pdilt, Pdxk, Phospho1, Plet1, Pltp, Pnkd, Pnldc1, Polr2i, Prnp,
Prr13, Ptges3-ps, Ptma, Ptp4a3, Qprt, Rad54b, Rara, Rarres2, Rdh16, Rgn, Rmdn2, Rps4l, Rtn4, Sack1f, Samd9l, Scara3, Cd36, Scd1, Selenoh, Sema5b, Septin9, Serpina7, Serpinb1a, Serpinb9, Spp1,
Sh3bgrl2, Shank2, Siae, Slc16a13, Slc16a2, Slc25a10, Gda, Slc27a1, Slc2a2, Slc34a2, Slc44a3, Slc60a2a, Slc67a1, Smlr1, Smpd3, Spon2, Srebf1, Steap3, Stom, Suclg2, Sucnr1, Sugct, Suox, Susd4, Swsap1,
Tbx3, Tcea3, Tceal8, Tdrkh, Tg, Tjp3, Tkt, Tle5, Tlr12, Tmem134, Tmem150a, Tmem238, Tmem254, Tmx2, Tppp, Trim14, Trpm5, Tsc22d1, Tuba1c, Uck1, Ugt2b34, Wfikkn1, Yif1b, Zfp809

Down-regulated or lower (250):
Slc25a27, Fancc, Ttll4, Plekhm1, Ccng2, Zfp36l2, Cep97, Clec9a, Tbc1d30, Ctdsp2, Adgrf5, Flt4, Cep120, Arl13b, Cep83, Prkch, Hnf4a, Zbtb16, Itga2, Hecw2, Tox, Susd6, Furin, Adcy1, Ndrg3,
Fmn2, Cln8, Syde2, Gsdmcl2, Pop1, Setdb2, Nipal1, Stab1, Slc10a2, Fmo3, C9orf72, Glce, Abcd4, Tat, Atf4, Gm10382, Kdm4a, Cyp39a1, Sdc4, Scara5, Fbxo31, Lemd2, Brca1, Lman2l, St3gal5,
Nol8, Spart, Ip6k1, Slc35e1, Gm9775, Arl15, Zscan20, Got1, Apol7e, Arhgef26, Tbc1d8, Pwwp2a, Bnip3, Egr1, Acnat2, Snx25, Mapk13, Map4k4, 9330132A10Rik, Lepr, Per1, Wdfy1, Pcbp4, Gtpbp4-ps1, Mknk2,
Gfra1, Slc45a3, Lpin2, Rfx1, Ccar1, AA986860, Rims2, Pfkfb2, Igfbp1, Slc25a51, Gne, Zfp708, Wsb1, Cebpg, Lmbr1l, Rbm18, Dcun1d3, Shld2, Cnst, Gm13244, Srrm4, Plpp5, Crebrf, AI607873, Adra2a,
Zfp174, Hif3a, Garem1, Smim13, Map3k5, Slc25a32, Slc7a2, Tead1, Ppip5k2, Klhl24, Rsrp1, Irf2bp2, Serpina3c, Trim24, N4bp2l1, Lrrc15, Adgrg2, Scrib, Ccdc141, Bmper, Wrnip1, Sun2, Notch4, Reps1, Rnf217,
Sall1, Zranb2, Tmem265, Snx10, Erbb3, Gm10327, Gm12070, Rhbdd2, Sesn1, Inpp4a, Ccnd3, Fkbp5, Zfp14, Adarb1, Junb, Rhobtb1, Trp53inp1, Tcp11l2, Ppp1r3g, Zfp292, Ccdc163, Slc37a3, Adamts14, Ttc14, Cdk8,
Rnf2, Pprc1, Slc25a22, Cish, Grem2, Btg2, Ccnb2-ps, Cars1, Slc12a6, Vldlr, Tns4, Foxq1, Cdip1, Phospho2, Slc41a3, Cobll1, Mthfd2, AIM1, Ddit4, Serpina3n, Dcaf6, Errfi1, Slc38a2, Oga, Taf5,
Atf5, Naip1, Myom1, Rxrb, Nrg4, Galnt15, Gdap2, Serpina3m, Bcl2l2, Cab39l, Fubp1, Nfil3, Smg1, Sorbs3, Pptc7, Osmr, Mindy2, Zscan21, Nlrp12, Cers6, Wipi1, Heca, Itgb3, Rabgef1, Zyg11a,
Setd4, Ncoa4, Jun, 1810055G02Rik, Sirt1, Ptcd1, Adgrf1, Rbm15b, Plk3, Fbxo32, Cux2, Il6ra, Fgl1, Slc8b1, Gm11847, Socs2, Etnppl, Fmo2, Tmc7, Retreg1, Ackr2, Ccnl2, Ddx17, Acmsd, Egfr,
Rad52, Maff, Kyat3, Ap4m1, Pex6, Kctd13, Gm3883, Ccp110, Flcn, Rasgef1b, Ankrd12, Atp1b1, Mcm6, Ttll8, Bbs2, Rin2, Stard8, Dop1a, Oser1, Trib1, Tns1, Lpin1, Xylt2, Ttpal, Irs2

Gene list: Nudt7 Overexpression Fasted State GSE125237 1
Study: GSE125237
